LJP005 A549 24H-foretinib-0.37
Homo sapiens, Enrichr library LINCS L1000 Chem Pert

Set type: genes differentially expressed after treatment with a drug or compound
Resource: https://clue.io/

Up-regulated or higher (40):
- GATA6 (GATA binding protein 6)
- HSPG2 (heparan sulfate proteoglycan 2)
- KDM5D (lysine demethylase 5D)
- TRIM22 (tripartite motif containing 22)
- CDKN1A (cyclin dependent kinase inhibitor 1A)
- PTPRN2 (protein tyrosine phosphatase receptor type N2)
- MYRF (myelin regulatory factor)
- CCNG1 (cyclin G1)
- ITK (IL2 inducible T cell kinase)
- RELB (RELB proto-oncogene, NF-kB subunit)
- FOSB (FosB proto-oncogene, AP-1 transcription factor subunit)
- TMT1A (thiol methyltransferase 1A)
- IER5 (immediate early response 5)
- BAX (BCL2 associated X, apoptosis regulator)
- TNFSF4 (TNF superfamily member 4)
- MTMR11 (myotubularin related protein 11)
- KRT23 (keratin 23)
- TNFRSF10B (TNF receptor superfamily member 10b)
- FCGBP (Fc gamma binding protein)
- SATB1 (SATB homeobox 1)
- LSM5 (LSM5 homolog, U6 small nuclear RNA and mRNA degradation associated)
- SRSF5 (serine and arginine rich splicing factor 5)
- COL9A3 (collagen type IX alpha 3 chain)
- MLLT3 (MLLT3 super elongation complex subunit)
- FAS (Fas cell surface death receptor)
- PSMB8 (proteasome 20S subunit beta 8)
- IL32 (interleukin 32)
- LGALS4 (galectin 4)
- PROCR (protein C receptor)
- SESN1 (sestrin 1)
- FEZ1 (fasciculation and elongation protein zeta 1)
- ENTPD1 (ectonucleoside triphosphate diphosphohydrolase 1)
- PHYH (phytanoyl-CoA 2-hydroxylase)
- GPX2 (glutathione peroxidase 2)
- APLP2 (amyloid beta precursor like protein 2)
- CHN2 (chimerin 2)
- PLCB4 (phospholipase C beta 4)
- PROM1 (prominin 1)
- TNFRSF12A (TNF receptor superfamily member 12A)
- STK38L (serine/threonine kinase 38 like)

Down-regulated or lower (54):
CEACAM8, MAGEB2, PPAT, CYP1B1, MAN1A1, CXCL14, MMP9, AQP3, HP, IGFBP5, NFATC3, CRISP3, TACSTD2, G0S2, SYT1, ALOX5, CD9, DEFA4, SLC7A1, NPY, NRIP1, CRIM1, DCN, HOPX, MPO,
LTF, KLK11, CHI3L1, CAMP, CHAC1, CDH11, TSEN2, STEAP1, G3BP1, TNNT1, IL1R1, HBD, S100A8, LYPD1, CCND2, EREG, STC2, CEACAM6, S100A9, MAPK13, TFPI2, TMEM100, ELANE, BPI, PRPF4,
BEX1, TPBG, CDK14, CALU
